Organism: Mus musculus
Source: Enrichr library RummaGEO DrugPerturbations 2025
Set type: genes differentially expressed after treatment with a drug or compound
Resource: https://rummageo.com/

Up-regulated or higher (523):
Aadat, Abat, Abca1, Abca5, Abcb10, Abcc2, Abcc4, Abcd3, Abcg1, Abhd15, Abhd3, Acaca, Ackr3, Acly, Acot11, Adam22, Adam9, Adarb1, Adcy9, Adgrf5, Adgrv1, ADH1C, Adora1, Adora2b, Adra2a,
Agxt2, Ahcyl1, Akap6, Anks4b, Anpep, Anxa11, Aopep, Aox1, Apba1, Appl2, Aqp11, Aqp4, Arfgef2, Arhgap26, Arhgap35, Arhgap36, Arhgef12, Arl8b, Asb9, Atf5, Atf6, Atg4a, Atp13a3, Atp2a2, Atp2a3,
Atp2c1, Atp6v1a, Atp6v1d, Atp7b, Atp8a1, B3galt5, B3glct, B4galt5, Bace2, Baiap2, Banp, Bckdhb, Bco1, Bhlhe41, Bmp1, Bnip3, Bpnt1, C8g, Ca10, Cabp7, Canx, Cpb2, Carmil3, Casz1, Cc2d2b,
Ccdc122, Ccl28, Cd164, Cda, Cdh4, Cdh7, Cdh8, Cdhr1, Cdkl2, Cfap54, Cfap69, Chd7, Chi3l1, Chic1, Chmp4c, Chp2, Chrm3, Chst11, Cib3, Ciroz, Clec12b, Clic5, Cln6, Cnn3, Cntfr,
Cntn1, Cntnap2, Col6a6, Cpm, Crb1, Creb3, Creb3l1, Crybg1, Cryl1, Ctnnb1, Ctnnbip1, Ctns, Cttnbp2, Cyb5b, Cyp2u1, Dcdc2a, Dct, Degs1, Dennd2d, Dennd4c, Derl1, Derl2, Dgke, Dgkg, Dgkh,
Dhtkd1, Dio1, Dmxl2, Dnaaf9, Dnai2, Dnajc24, Dnm2, Dok7, Dpp4, Dsc2, Dspp, Ece1, Edem1, Egfr, Elovl4, Elovl5, Emid1, Enho, Enpp4, Enpp5, Entpd3, Epb41l3, Epb41l4a, Eps8, Erc2,
Ergic2, Erich3, Ero1b, Exoc5, Extl2, F2rl1, Fam117a, Fam135b, Fam151a, Fam20b, Fam217b, Fam91a1, Fbxo27, Fbxo7, Fdps, Fer1l6, Ffar1, Ffar3, Fgd6, Fggy, Fhdc1, Filip1, Fkbp1b, Fkbp9, Flrt1,
Fmnl2, Fmo1, Foxred2, Fras1, Frzb, Fzr1, G6pc2, Gad1, Galnt10, Galnt14, Galnt18, Galnt9, Galr1, Galr3, Gcgr, Gch1, Gga2, Ghrl, Gjd2, Glb1l2, Glp1r, Glra1, Glrx, Gnai3, Gng12,
Gnpda1, Gns, Golim4, Gpd2, Gpr158, Gpr45, Gpx2, Grin1, Grin2c, Grk3, Grk5, Grn, Gtf3c4, Hadh, Harbi1, Hcn4, Hdac1, Hepacam2, Herc2, Hmga1, Cpd, Hopx, Hpgds, Hprt1, Hspa12a,
Hspb6, Iapp, Igf1r, Igf2, Igsf1, Igsf11, Il17re, Il1r1, Inava, INS, Insig2, Insrr, Iqgap1, Iqgap2, Itga6, Itpkb, Itpr3, Itprid2, Ivd, Jakmip1, Jam2, Jpt2, Kcng3, Kcnip1, Kcnj12,
Kcnmb1, Kcnmb2, Kif13b, Kif1b, Klhl32, Mafa, Kpna2, Krt80, Lad1, Lancl3, Larp1b, Ldlr, Lhx1, Lingo3, Lman1, Lmbrd2, Lmo1, Lpcat3, Lpgat1, Lrp5, Lrrc26, Lrrc27, Lrrn2, Macf1, Magt1,
Manba, Maob, Mapt, Matn2, Mboat2, Mcc, Meltf, Mfsd1, Mia2, Mia3, Miga1, Mlph, Mlxipl, Mospd2, Mreg, Msln, Muc20, Muc4, Myo10, Myo15b, Myo18b, Nabp1, Nbas, Nectin3, Nek10,
Net1, Nfatc2, Nipal1, Nipal3, Nkx6-1, Nnat, Npnt, Npr1, Npy, Nr1h3, Nr1i2, Nt5c3, Ntrk2, Nup93, Nyap2, Ocln, Osbpl5, Ostm1, Ovol2, P2ry1, P2ry6, Pacc1, Pak1ip1, Pag1, Papss2,
Pard3, Paxip1, Pbx3, pc, Pcbp3, Pcdh15, Pclo, Pcnx1, Pcolce2, Pcp4, Pcsk1, Pcsk9, Pctp, Pcyt1b, Pde5a, Pde7b, Pdhx, Pea15a, Pfkfb2, Phactr1, Phactr3, Phyhip, Pi4k2b, Pigk, Pigr,
Pik3c2a, Pik3ca, Pik3r5, Pikfyve, Pip4k2a, Pip5k1b, Pitpnm3, Pkm, Plch1, Plppr1, Pou6f1, Pparg, Ppp1r1a, Prdm1, Prkacb, Prkag2, Prkar2b, Prkcb, Prkg2, Prlr, Prr15l, Prr29, Prss53, Prune2, Ptdss1,
Ptprm, Ptprt, Ptpru, Rab17, Rab22a, Rab37, Rab39a, Rab6b, Rasgrf1, Rcan3, Rec8, Reps2, Ret, Rgs11, Rhobtb1, Rims3, Rnf14, Rnf182, Rnf186, Robo1, Rprml, Rps6ka2, Rragd, Rspo4, Rtn4,
S100a1, S100a4, Sack1d, Sar1b, Saxo6, Scly, Scnn1b, Sdc3, Sdcbp2, Sdk2, Sec62, Sel1l, Selenok, Sepsecs, Sez6l, Sfmbt1, Sfxn5, Sgcz, Sh3pxd2a, Sirpa, Slc12a7, Slc22a23, Slc24a2, Slc2a2, Slc35b4,
Slc35d3, Slc35f2, Slc35f5, Slc4a10, Slc4a7, Slc6a19, Slc6a6, Slc9a7, Smim36, Smug1, Sntg1, Snx30, Snx5, Soat1, Sorl1, Spock1, Spock2, Sqle, Sqor, Srpk2, St8sia1, St8sia5, Stam2, Stard8, Stim1,
Stx7, Susd1, Svip, Syn2, Syndig1l, Syt13, Sytl4, Tacc2, Tbc1d1, Tbc1d22b, Tbc1d24, Tbcd, Tcn2, Tenm3, Th, Tifa, Tjp2, Tkt, Tln2, Tlr2, Tmcc3, Tmem132b, Tmem144, Tmem150c, Tmem163,
Tmem164, Tmem215, Tmem229b, Tmem248, Tmem255a, Tmem65, Tmem9b, Tmigd3, Tmod1, Tmprss2, Tmprss4, Tnfrsf11a, Tnfrsf1a, Togaram2, Tollip, Tor3a, Trio, Trp53inp2, Trpm5, Tsga10, Ttc28, Ttyh2, Uaca, Ube3c, Ucn3,
Ufl1, Uggt1, Unc5b, Ush2a, Usp33, Utrn, Vil1, Vldlr, Vps13c, Vps8, Vwa5b1, Wdr7, Wfs1, Whrn, Wls, Xk, Xrcc3, Zbtb40, Zc3h3, Zdhhc2, Zdhhc3, Zfp667, Zmpste24

Down-regulated or lower (933):
Cfap92, Cxadr, Smc4, Ccdc158, Gabrg2, Sema5a, Sfrp5, Tiparp, Sdc2, Uba2, Rassf9, Dpp10, Dlg4, Foxp2, Id1, Ccdc88c, Epas1, Hlf, Timp2, Calcr, Lrp1, Grik2, Snap91, Tmem47, Mlf1, Ccdc80,
Cdo1, Eef1a1, Pak5, Stxbp4, Cnksr3, Mpp2, Trnp1, Sash1, Ednra, Ccn4, Hs3st1, Ephx2, Carmil1, Amdhd1, Pbx1, Cldn11, Ntn4, Qpct, Srgap2, Fstl4, Siral2, Lrtm2, Csrnp1, Epcam, Sema3e,
Mast2, Dusp1, Cacna2d4, Mlip, Adamts9, Ikbip, Myo1e, Pla2g4e, Hectd2, Smarca2, Katnal1, Magi3, Tspan12, Nudt13, Drd2, Ccdc184, Fgf14, Mapk4, Spry1, Iqsec1, Tmprss3, Adcy5, Add2, Calca, Prrg1,
Catsperg2, Rpl13a, B4galnt4, Slc26a8, Msantd1, Rhbdf1, Klb, Rnd3, Fosl2, Exoc6, Fbxw4, Il6st, Elavl3, Galnt2, Spon2, Myc, Arc, Perm1, Tram2, Prdx4, Cadm2, Kcnq2, Poc1b, Ttr, Ndn, Pitpnm2,
Rflna, Gabrg1, Ddhd1, Dmd, Aard, St6galnac5, Ppp2r2b, Nynrin, Ptgfrn, Tshz3, Dync1i1, Itgbl1, Sipa1l2, Pdzrn4, Rtkn, Cavin4, Prom2, Sh3bgr, Stx11, Btbd1, ZNF660, Yap1, Cask, Sned1, Pcsk1n,
Adarb2, Trim62, Arhgap31, Rfx7, Tpm2, Sox5, Ano7, Avpr1b, Slc6a17, Slc38a3, Oat, Tgfb2, Nme7, Prox1, Spats2, Gata6, Fev, Irf7, Lats2, Oxtr, Cdh9, Snx18, Sorcs3, Cav2, Col26a1,
Fermt2, Pgm5, Mctp2, Tpst1, Cimip2c, Ppp1r3b, Corin, Magel2, Bdnf, Lrrtm3, Erbb3, Spata4, Cldn6, Id4, Sorcs1, Dusp8, Sgip1, Wwc1, Kirrel1, Nefm, Bicc1, Igsf21, Rgs4, Ptprh, Afap1l1,
Trim59, Colgalt2, Ppfia3, Usp27x, Dgkb, Prag1, Ing3, Ctnna2, Csmd2, Jag1, Arhgap29, Bcl7c, Elavl2, Selenoi, Smad9, Dnah9, Atf7ip, Atp11a, Fam13c, Ppfibp1, Dclre1c, Ndst4, Cited1, Zmym1, Adamts5,
Lmo4, Lama1, Gucy1a2, Rasgrf2, Tiam1, Sh3pxd2b, St8sia2, Map3k13, Pik3cd, Atf3, Slc7a7, Pde4d, Syt9, Coro2a, Rab3il1, Bend7, Rpl35a, Col1a2, Etv1, Slc2a3, Zpld1, Nr4a3, Wnk2, Pls1, Proc,
Wnt5a, Rbms3, Vwde, Ankrd6, Sdk1, Rps6ka6, Nrp1, Hey2, Klf2, Chst14, Grb10, Sorcs2, Pygo1, Crtac1, St8sia3, Nhsl1, Basp1, Arnt2, Olfml1, Rnf112, Trim67, Upk3a, Thbs1, Rab12, Nyap1,
Scn3a, Kdm7a, Gls, Ephb2, Rps16, Adamts10, Amotl1, Osbpl6, Znrf1, Rxra, Noct, Gadd45a, Cpq, Plpp3, Ccp110, Cpn1, Xkr4, Jarid2, Glra3, Sim1, Rorb, Ccbe1, Minar1, Prr16, Kit,
Ankrd55, Actb, Sfrp1, Zfp618, Pdss1, Fam110c, Speg, Cobl, Marcksl1, Kcnip3, ZNF395, Nr4a2, Arhgap6, Zan, Sorbs3, Olfm3, Ebf4, Rpl10a, Nid1, Mat1a, Cfap20dc, Crebbp, Ccdc136, Slc16a10, Nrg1,
Galnt13, Egfl8, Gfra1, Mthfs, Oprl1, Cecr2, Jup, Ptpn14, Tubb6, Marchf11, Rtn1, Klf8, Grik3, Adcy1, Drc11l, Nedd4l, Nit2, Gria2, Fgb, Tubb4a, Dipk1a, Enpp1, Vegfc, Tenm1, Zfp696,
Brca2, Smc6, Maml2, Gnb4, Dock11, Wee1, Atoh8, Triobp, Wwc2, Extl1, Plekha5, Gpc3, Kctd16, Npas4, Osbpl5, Kcnn2, Tubb1, Chsy3, Irs2, Nr3c2, Shisal1, Zscan18, Sp4, Sh3bp4, Gli2,
Plk2, Brs3, Fam184b, Klf4, Acer2, Nlgn1, Pla2g4c, Spsb1, Cpt1c, Rhou, Srgap3, Gpr137c, Rasa2, Myo1b, Rassf5, Zcchc18, Cacna1g, Tnfaip8l3, Bcl11a, Stac2, Rbm41, Cntnap1, Astn2, Snrpc, Tyms,
Nexmif, Gcg, Alcam, Dusp10, Abcg4, Stc2, Edil3, Stn1, Tinagl1, Itpr1, Aplp2, Tet1, Ier2, Disp3, Lama2, Calb1, A1cf, Jun, Glis1, Npm1, Zfp36, Krt77, Ahnak2, Sema4g, Igf2bp2,
Junb, Efcc1, Gfra3, Ttbk2, Neto2, Cmya5, Igdcc4, Hdgfl1, Slc38a5, Socs3, Hecw2, Rragb, Lhpp, Slc35f4, Resp18, Olfml2b, Efna1, Hspa2, Marveld1, Tmem171, Frrs1l, Atp7b, Plekhg5, Grhl1, Mrpl52,
Bcl2, Nmrk1, Tent5d, Ankrd34c, Isyna1, Ptprk, Mafb, Tceal5, Gpr119, Cercam, Rfx8, Asphd2, Alpl, Wfdc8, Ngf, Zcchc3, Zfp217, Nova2, Dnajb4, Gcnt4, Gnas, Crim1, Rbp4, Baiap2l1, Katnb1,
Glo1, Ctnna3, Pdpn, Hmgb3, Pdk4, Lpar6, Igfbp7, Acaa1a, Selenon, Ehf, Tbc1d22a, Pou2af2, St3gal6, Nostrin, Asxl1, Fmnl3, Ube2e2, Tmie, Kcnc4, Armh4, Serpind1, Rab3c, Trim2, Cald1, Sncaip,
Islr, Lrig1, Thbs3, Btbd8, Epc2, Serpinh1, Lrrc8b, Wasf2, Large1, Nsg2, Mkx, Irx2, Igfbp4, Rnf144a, Elapor1, Smco4, Mob3b, Anks1b, Kif15, Ezhip, Gabra4, Hsd17b3, Riiad1, Cd81, Gria3,
Peli2, Ppfia2, Lonrf2, Cdc42ep3, Abi3bp, Clu, Cacnb1, Trp53inp1, Fam149a, Celf2, Samd11, Rpl27a, Rab27b, Rcn1, Prdm5, Uggt2, E2f3, Higd1b, Ikzf4, Dixdc1, Sytl5, Ephx4, Elmod1, Gab1, Arvcf,
Cldn9, Lhfpl2, Map3k15, Phaf1, Nxph1, Cdh12, Cacng7, Wdr59, Dlc1, Cblc, Lpin2, Naaladl2, Gprc5b, Zdbf2, Smoc2, Fos, Plekhg1, Mical3, Foxp1, Pwwp3b, Stbd1, Rab15, Rgs17, Rad52, Ppp1r15a,
Sptb, Brwd3, Galm, Sntg2, Wnk3, Srsf12, Plxna1, Ccn6, Pcnx2, Pde8b, Ace2, Mpv17l, Dab1, Man1c1, Fam228a, Hdac7, Cfi, Zfp407, Fbp1, Prrg3, Slc39a11, Nr4a1, Atcay, Ttc39c, Hycc1,
Nrxn2, Ccdc39, Gc, Rassf1, Ugt8a, Dclk2, Pygl, Nrcam, Phykpl, Trim35, KIAA1958, Tmsb4x, Gpr179, Plaat1, Dennd5b, Ocrl, Egr3, Lck, Hapln1, Pkdrej, Nrip1, Mterf4, Camk2d, Pros1, Scin,
Dync1li1, Cryba2, Mc4r, Magi2, Bend4, Septin8, Gpx3, Notch1, Gpc6, Chst15, Klf12, Scn1a, Grik4, L3mbtl3, Gm2a, Tbc1d2b, Dab2ip, Hk1, Fhl2, Adamts6, Samd14, Pappa2, Fam3c, Sertm1, Mycbpap,
Vars2, Tmem260, Ptpn13, Agpat4, Ctc1, Ndufa12, Gucy1b1, Dock4, Tenm4, Arl4c, Wasf1, Prkg1, Egr1, Fsd1, Nrxn3, Nap1l5, Apaf1, Cabyr, Gprin2, Fchsd2, Poli, Slc24a3, Higd1a, Scn2a, Serinc5,
Camk4, P3h3, Kcnj6, Rttn, Hmgn1, Btbd3, Cmtm7, Grin2a, Eef1b2, Cadm1, Slc27a2, Pnma8c, Fgfr1, Adamts18, Sema6a, Fzd1, Lrrk2, Slc25a33, Klf6, Rab38, Ncoa7, Ksr1, Kif3c, Aplp1, Art1,
Catspere1, Cdca7l, Ptchd1, Ppfibp2, Asap3, Jakmip2, Asap2, Tas1r2, Ntng1, Rgma, Slc7a2, Drc1, Dut, Peg10, Dis3, Cdh18, Sik1, Vipr1, Npr2, Fgfrl1, Gng2, Slc40a1, Slc2a10, Tmtc1, Sgce,
Vgll4, Cap2, Fbxw10, Slc1a5, Kif5a, Pabpc4l, Serpine2, Chd6, Stab2, Sfi1, Tmeff1, Wnk4, Apod, Sass6, Cdh11, Mecom, Ccm2l, Myh10, Amelx, Cmtm8, Ctxn2, Ttc6, Ripor2, B2m, Bmp2,
Klhl5, Flrt2, Kndc1, Iqck, Stat4, Npc2, Akap12, Rad18, Rpl13, Syt11, Dgki, Egr4, Ccl27a, Serping1, Epb41l2, Hcar1, Mgst1, Zkscan2, Asxl3, Pld3, Ttc39b, Plekho1, Ncam1, Yeats2, Spats2l,
Rbm11, Hspb1, Pou3f4, Samd5, Arl4d, Slitrk1, Dpysl5, Hcn1, Onecut2, Hhatl, Nrg3, Smarca1, Top2b, Als2cl, Antxr2, Itih2, Lrrtm1, Slc25a30, Nptx1, Abcg2, Tmem252, Lamb1, Rai2, Fyb2, Zfp532,
Rps6kl1, Fosb, Sytl2, Zwint, Rasip1, Gabrb1, Fyn, St8sia6, Sv2b, Unc13c, Lratd1, Pde7a, Gnai1, Palld, Ctbp2, Eeig2, Fbf1, Prkaa2, Supt20, Dnah6, Top1mt, Spry2, Plod2, Pcdh9, Ctsz,
Edn3, Ablim3, Cav3, Klhl13, Slc23a2, Mamld1, Tnfsf11, Atxn7l1, Zyx, Ushbp1, Dnah1, Robo2, Chl1, Ube2ql1, Hebp2, Fem1c, Rpa3, Hexb, Sox6, Cit, Lrrc4b, Slc41a2, Pnrc1, Pik3c2g, Fam13a,
Plin3, Bach2, Zpbp, Crip2, Usp13, Adra1d, Sdf4, Tex10, C8b, Cyria, Snrpf, Cpne8, Plxdc2, Cyp39a1, Efnb2, Cort, Dennd2a, Sstr2, Ppdpf, Kcnd3, Rgs8, Per1, Ptprd, Krt35, Slc25a53,
Snai2, Usp11, Pou2af3, Chrnb1, Cebpd, KIAA1755, Asb4, Pou6f2, Serpine1, Scg5, Fkbp7, Gipc2, Dnah11, Nalcn, Rnf32, Cacng4, Rcn3, Panx2, Heyl, Gck, Btg2, Sfmbt2, Zfyve28, Csgalnact1, Rab11fip4,
Myom1, Kcnk3, Herc3, Irx1, Egflam, Id3, Efs, Dusp16, Eef1a2, Prr36, Calm2, Nalf2, Me1, Hcfc1r1, Wtip, Dbn1, Lama5, Oplah, Slc6a2, Kcnj3, Usp53, Minar2, Homer1, Itm2b, Rarb,
Gfod1, Pcsk5, Cavin3, Cdc7, Mbnl2, Tfpi, Rimklb, Cep72, Clcn6, Dgka, Kctd12, Batf, Shroom2, Clvs1, Zfp423, Thsd7a, Myof, Psapl1, Iffo2, Sorbs1, Pcdh8, Lrrn3, Pdgfd, Ifnar2, Zwilch,
Lpl, Plekhh2, ZNF184, Gnao1, Rpl38, Cdc14a

Set: GSE109285 5 V 2 GLUCAGON MOUSE
Study: GSE109285
